# BRD-K95785537_-666_MCF7_6.0_h_10.0_um

Organism: Homo sapiens
Source: Harmonizome dataset LINCS L1000 CMAP Signatures of Differentially Expressed Genes for Small Molecules
Set type: small molecule perturbation
Association: gene-small molecule associations by differential expression of gene following small molecule perturbation
Measurement: gene expression by L1000 assay

Increased expression (48):
1060P11.3, AGR2, ALDH3A2, AQP3, AZGP1, BASP1, CASP10, CCL5, CD24, CD9, CEACAM6, CERS6, CHST2, CRYM, CXCR4, DDR1, DNAJC12, DUSP4, ERBB2, GPX2, H2AC6, H2BC5, HBE1, IER3, IGFBP3,
IGKC, IGKV1-5, IGKV4-1, IGL, ITGB5, KAZN, KRT18, LGALS3BP, NPTX2, PLAAT4, PLPP3, RAP1GAP, S100P, SCNN1A, SCPEP1, SEL1L3, SRGN, SYT1, TBC1D9, TGM2, TXNIP, UGCG, ZMYND8

Decreased expression (20):
CKS2, DDX21, EXOSC4, BCAT1, ATF5, AP1S1, AK1, FABP5, DLC1, SET, ADM, KCTD12, SLC6A14, PXDN, TYRP1, HOXC6, RRS1, S100A10, GALNT3, GABPB1
